Ferulic acid_COLO 205
Homo sapiens, Harmonizome dataset Tahoe Therapeutics Tahoe 100M Perturbation Atlas

Ferulic acid perturbation in COLO 205 cell line (Tahoe Therapeutics)

Set type: drug perturbation
Association: gene-drug perturbation associations by differential expression of gene following drug perturbation
Measurement: gene expression by RNA-seq

Increased expression (100):
BTBD9 NDRG1 MBNL2 ZMYND8 UBR2 B4GALT5 ARHGAP26 PARP4 MYH9 RNF43 SNTB1 ZMYM2 PRELID2 N4BP2L2 RUNX1 FAT1 UBAC2 PAN3 P4HA1 PHF3 MGAT5 FNDC3A EGLN3 IFNGR1 TRIO
MLPH RNF149 DSCAM SORBS1 DDX17 ARGLU1 AHI1 LRCH1 MCTP2 RALGAPA2 SREBF2 UTY AFF1 GBE1 NRIP1 FNDC3B ATXN1 PTBP3 HSP90B1 TXNIP SMAD3 RAD51B NCKAP5 DHRS3 BHLHE40
ATP2C2 MSI2 PTEN ARHGAP32 FHIP1A LRBA SBF2 ABHD2 PHC3 AOPEP HDAC4 TM9SF2 RBM26 VEGFA GRK3 RHOBTB3 FNIP1 ARHGEF10L OARD1 ARHGEF12 ERRFI1 PDK3 CHST11 PTK2 ZNF148
HIVEP3 PFKFB3 PATJ TBL1XR1 NCOR1 TTC3 MYO10 ESYT2 ZBTB20 COPA SPATA13 BICRAL CDC42BPA CANX ASPH H1-0 ATP11A LPP AGAP1 RAPGEF1 KIF16B SPATS2L SAMD12 ZDHHC20 TBC1D22A

Decreased expression (100):
EGR1, LMO7, INTS6, ANXA2, TPT1, AREG, SQSTM1, RAB7A, B2M, LOC102724023, EZR, RIGI, CYP3A5, ZSWIM6, PERP, FOS, SP100, IFI6, PTMA, GAPDH, MYO1E, VCL, MX2, LCN2, JUN,
FTL, STAT1, ERN1, TJP1, DNAJC15, RNF213, HLA-B, PLSCR2, RSAD2, C6orf132, ACTG1, IRF1, IFI27, TMSB10, HCN1, PLSCR1, EFNB2, MCL1, RPL35A, NABP1, MT2A, MCTP1, MX1, ARIH1, CATSPERB,
XAF1, BLZF1, IFIT3, DDIT3, NFAT5, BAIAP2L1, PHACTR4, EPS8, UBAP2, TMC5, NPSR1, S100A10, FOSB, CYSTM1, S100A6, LYZ, TM4SF19, CXCL8, RPL23, HSP90AA1, HMGCS1, ZC3HAV1, ITPKC, STS, RPLP1,
GCLC, STAT3, SLC38A2, FBXO39, RPS6, IER2, FTH1, IER3, FOSL1, SERPINB1, HLA-E, ERBIN, HLA-A, IFITM3, TM4SF1, RPL31, TSHZ2, CLDN4, SLC16A3, SLC38A1, GULP1, GMDS, OAS2, POF1B, TNFRSF10B
